CRCGN017_MCF10A.TP53.M_24H:I04
Homo sapiens, Harmonizome dataset Carcinogenome Chemical Perturbation Carcinogenicity Signatures

isoniazid 100.3 um perturbation at 24 h in MCF10A.TP53.M (Carcinogenome)

Set type: small molecule perturbation
Association: gene-small molecule perturbation associations by differential expression of gene following small molecule perturbation
Measurement: gene expression by L1000 assay

Increased expression (16):
- MOK (MOK protein kinase)
- SPAG4 (sperm associated antigen 4)
- ADGRE5 (adhesion G protein-coupled receptor E5)
- UBQLN2 (ubiquilin 2)
- CCP110 (centriolar coiled-coil protein 110)
- KLHL9 (kelch like family member 9)
- TBX2 (T-box transcription factor 2)
- COQ8A (coenzyme Q8A)
- DSTN (destrin, actin depolymerizing factor)
- KCTD11 (potassium channel tetramerization domain containing 11)
- COMMD8 (COMM domain containing 8)
- YTHDF2 (YTH N6-methyladenosine RNA binding protein F2)
- ACOT9 (acyl-CoA thioesterase 9)
- HBB (hemoglobin subunit beta)
- MELK (maternal embryonic leucine zipper kinase)
- SMARCD2 (SWI/SNF related BAF chromatin remodeling complex subunit D2)

Decreased expression (41):
HMGCS1 MSMO1 PTK2 PCCB SCYL3 TMEM115 CAB39 FASN PPP2R5E IFRD2 MAGI1 TGM4 APEH ACTR8 AGAP1 CEP72 SLC1A3 EDC3 FBLN2 IL23A RNF123 MAST3 PDPN MAP3K8 EPYC
TUBAL3 IRF8 CDYL COL8A2 GNL3 C1QTNF3 NPTXR THBS4 TNFAIP6 DLK2 WNT5A RPP38 NR1D2 PTPRZ1 PDE4B RAB15
